Organism: Homo sapiens
Source: Harmonizome dataset CM4AI KOLF21J CRISPRi Gene Perturbation Atlas
Set type: gene perturbation
Association: gene-gene perturbation associations by differential expression of gene A following perturbation of gene B
Measurement: gene expression by RNA-seq

Increased expression (253):
OR2A1, PKP1, HES7, HES4, ZBTB47, APLN, OR2AG1, UCP3, DSG3, SLC15A5, LYVE1, OLIG1, DHDH, PPBP, OR51A7, LBHD1, ERAS, ZNF98, ARHGDIB, SIX3, NPAP1, CHRND, MS4A4E, GPR52, CPXCR1,
NPPB, TNFSF12, CC2D2B, PECAM1, LONRF3, GNRHR, PTK6, MPO, TSHZ1, LOC105378220, THEMIS, NWD2, TMEM132C, EPHB3, RBP4, NUDT18, KIF2B, C8orf74, SP7, BRINP2, UBE2U, CXCL2, GUCY2F, PTGER4, TDRD7,
TDRD1, CD164L2, KCNE2, RLN1, CD38, ACTL8, CIMIP7, GIPC3, C2orf72, STMN4, STX11, FMO3, MLN, XKRX, SPATA22, IMPG2, GATA1, PARVG, SQOR, ELAPOR1, DERPC, SPDYE8, WASL-DT, MAP3K4-AS1, C20orf204,
CLEC20A, ERFE, FLACC1, TAFA3, AJM1, TBXT, SMIM38, MLANA, CNTN6, DYNAP, OLAH, IL31RA, MAG, AGT, NXPE4, IRF8, TFPI, PCDHB11, IFT20, NKX2-2, PCDHA3, CALCA, TMEM236, ZIC4, PRG3,
GDF7, GDF9, SAMD11, RBM44, PGLYRP2, NR0B1, GLIPR1L2, SH3TC2, TPTE, OR2A14, SCRG1, PITX1, LRRC45, CYS1, KCTD21, CCDC27, ENTPD2, SHISA8, AGXT2, RRH, VWA7, DHH, LIME1, P2RX3, CD53,
C11orf16, LAIR1, CLIC3, OPRK1, GSTT2B, KCNS1, AQP4, AQP7, CYP2C18, CYSLTR1, CDHR4, LCN1, CAMK2A, KLK14, KLK11, ZFP92, RASA4, GPR142, PLA2G2D, MEIS2, WNT10B, CCNA1, MEPE, CCDC70, CNGB1,
RIIAD1, OR52N2, CLUL1, NXF2B, CTSF, CHIT1, HLA-DOB, CTXN2, RBM20, RBM24, NT5DC4, HTR1B, GDPD3, NT5C1B, GPR68, GPR62, SEZ6L, POTEF, ABCD2, CACNA2D4, NBPF8, CMTM2, ONECUT3, RORC, ZMYND12,
CD80, FOSB, TRPM2, TMEM86A, APOL4, ADIRF, SLITRK3, MT1M, CYP3A43, NELL1, TGM2, PITX3, VWC2L, ACOX2, PRF1, AOC1, GP1BB, FOXG1, C22orf15, SSUH2, PPP1R3C, DCAF12L2, SHISA3, PPP1R3A, DAZAP1,
RAPGEF3, OLFM3, GFY, ZNF284, KLHL7, CCZ1, MBOAT7, CLIP2, UBE2M, VSIG10, SQSTM1, SDR42E1, GMEB2, CHAF1B, GARS1, LOC124904542, RBM27, TMSB10, LRFN4, PSMD1, SPINDOC, GABRA4, MRFAP1L1, PPL, SPMAP2L,
CREM, FUNDC2, UGCG, PCMTD2, CDK2, CYP2A13, EPDR1, LPGAT1, PNKD, G3BP1, LRRN1, NMRAL1, NICN1, APBA3, RPS6KA4, GABRQ, TNFSF13B, ZNF600, TIGD6, ITPR2, PRKACB, BRPF3, PPM1N, OCEL1, UGT8,
CYRIB, SUDS3, IFT25

Decreased expression (106):
HCFC2, DCDC2B, ZBBX, LMOD1, TNFSF13, SPDYE16, BMP8B, PIWIL2, PRSS51, NDRG1, PCDHGB2, FOXP2, PROKR1, FRS3, SPINK1, TMPRSS5, C2, ICAM4, SYCE3, SLC49A3, PCDHAC1, NUP42, HTRA2, WAS, SLC2A5,
EFCC1, LMNTD1, LYPD1, RASSF5, MOGAT3, CHRNA10, CELA2B, TMT1B, ZNF865, DDX17, NUP155, JAG1, VPS8, TCF25, KANSL1, KLHL15, TNN, SVEP1, ZNF404, FITM2, DYNLT5, TNPO3, LMTK1, LIN52, APOOL,
RDH5, MEDAG, EFNA5, FAM76B, DAAM2, CHST10, PRRC2A, GGCT, RXYLT1, NODAL, PACC1, CDCA8, CDKL5, FBXO32, LZIC, RBFOX3, MACIR, PRNP, RADX, RND1, TMEM253, C17orf100, DIP2B, CMC4, FBXO2,
ZIC3, TNIK, DDI2, FRS2, UBE2O, BLOC1S6, ZNF304, ABCB5, CCDC144A, LCORL, APEH, RNF8, ANTXR1, ACTL6A, GTPBP2, SLC9A5, SPDYA, ARMC6, SGSM1, AP1AR, TYW3, DOCK5, RRP12, SLC35A1, USB1,
AGPAT2, CNN3, CLCN7, PITPNC1, CEP128, R3HDM2

Gene set: LGALS8
lectin, galactoside-binding, soluble, 8. This gene encodes a member of the galectin family. Galectins are beta-galactoside-binding animal lectins with conserved carbohydrate recognition domains. The galectins have been implicated in many essential functions including development, differentiation, cell-cell adhesion, cell-matrix interaction, growth regulation, apoptosis, and RNA splicing. This gene is widely expressed in tumoral tissues and seems to be involved in integrin-like cell interactions. Alternatively spliced transcript variants encoding different isoforms have been identified. [provided by RefSeq, Jul 2008] (NCBI Entrez Gene Database, 3964)
